# Genes Changed In Cerebellum Of 12 Week Old ATXN1[82Q] Vs WT GSE122099

Organism: Homo sapiens
Source: Enrichr library HDSigDB Human 2021
Set type: gene signatures collected for Huntington's disease research
Resource: https://www.hdinhd.org/

Genes (1410):
AKAIN1, LYN, PSAT1, ABCA1, DNAJA4, LAYN, SLC25A30, DLGAP4, SPPL2B, SEPTIN8, MAPRE2, KSR2, NOMO2, SLC35C1, CNNM1, WSB2, KCNA2, CLMN, HADHB, NUP93, GRB7, FAM174B, EEPD1, USP3, THEM6,
AQP6, CCDC50, CHN1, DOC2B, ASS1, RAB43, DIPK1B, TEX261, TSPAN14, SLC25A22, FUT8, NLGN2, MAN1C1, BAIAP3, EPN2, SLC22A15, BMP8B, ZNF704, GRIK1, PAK3, RYR3, MYO15A, SYT7, DIPK1A, KIF5A,
USP11, ABCC8, SRCIN1, GLDC, FGD3, SPATA2L, GSKIP, CACNA1A, COL1A2, CAMK2A, TNPO2, LRRC49, TACC1, ARHGAP36, ATXN2L, OSBPL6, CCDC92, UCHL1, CYGB, CAMKK2, CLDN11, SLC1A2, CACNA1G, IL20RB, CLEC2L,
MAPT, SNPH, HOPX, KCNC3, CMYA5, WASHC4, WNT16, GFOD1, LARP1, CASP3, ARHGEF3, FNDC3B, GAA, FGF11, MPRIP, PBXIP1, LRRFIP1, TIMP3, FAM168B, MOG, ZNF521, CRTAC1, CLCN1, SYT2, CERK,
SPATA13, PCDHGA1, TUBA4A, PTPN3, WASHC2C, CCND1, AGTPBP1, NAB1, RCAN2, CDC42BPG, TM6SF1, NCOA7, ST6GALNAC4, SHISAL1, PNMA2, SETD7, GJA1, GCA, GABRB2, CASP9, RHPN2, CSRNP3, ARNT2, ORAI2, KCTD1,
CLCN5, ADORA2B, TREM2, SEMA4G, MAMDC2, LYNX1-SLURP2, CTSO, SEMA3D, MARCHF4, NEBL, CDON, GRM5, EBF1, LRRTM3, ADGRA3, VWA5A, PLCB1, FAM53B, IRS4, ASIC1, HPCAL1, PPP2R3A, SH3BP5, JOSD1, GPR137C,
MSN, CLU, LTBP2, RIDA, MYH7, PRKG1, GMPPA, LINGO3, HMGA1, PCDHGC3, OSTN, MTUS2, OPRL1, NOMO1, SLC20A1, CDK16, LGI1, NPR1, PHC2, C1QL3, PLCL1, ATP6V1G2, PPP4R4, DCHS1, DUSP4,
SLC43A2, RHOB, HAPLN2, NGEF, RNF19B, DESI1, LY6H, ARHGEF19, KCTD12, DAP, SYT17, MNS1, LIN7A, ARHGAP20, TOX, PSD, ABCC12, BMP2K, CELF1, CCDC107, XK, LIFR, CALM1, AHI1, SDK1,
AUTS2, DMD, RGS6, COX4I2, AGL, EPB41, ZNF365, CPEB2, ETS2, PGBD5, TSPAN9, USP46, GABRB1, TMEM94, GALNT1, NEK2, CNOT6L, ARMH4, ITM2C, FNDC4, RIMS1, ANO3, SHANK2, DCDC2, PHOSPHO1,
ADSS1, SELENOM, PTCH1, CYP27A1, ANK2, ANLN, ITM2B, TTBK1, MEF2D, ANTXR1, ZBTB7A, CACHD1, ELMOD1, RASGEF1A, MEGF6, KCNJ18, GNAL, PDE9A, TRIM16, ADGRB3, RCN2, HNMT, CD84, TLL1, FEM1C,
ANKRD40, AMIGO1, ARPP21, BICDL1, TMEM70, ADGRG1, NCALD, PPP1R16B, CEP76, STIL, WIF1, KCNQ3, FSTL4, UBL4A, CAPN15, LRRN3, HBEGF, SYT16, CIPC, GRID2IP, LYNX1, PLAAT3, TMIE, MTHFSD, ABAT,
POU3F2, NRSN1, PCDH19, PVALB, CLSTN3, ARHGAP5, MTSS1, FAM131B, SEC61A1, CYP26B1, PARVA, IGSF11, TNPO1, WWP1, LHX5, NPDC1, SH2B3, LGI4, APOE, CORO2B, MDK, PDGFRA, DACH1, EPOR, CRACDL,
MAZ, NELL1, NXPH1, TNFRSF12A, DNAH2, RNF182, SNCG, RASGRP1, TUBB2B, LASP1, ATP2B2, CHD5, SNX10, CFAP44, SMIM13, NPY, ATRNL1, VWA7, TLCD1, KIAA1549L, NCOR1, PLXDC1, SLC5A1, GNAO1, GPRIN3,
FOLR1, TRPS1, AFF1, LRRK2, ST6GALNAC3, PHLDA3, SPCS3, NEXN, NKX6-2, PEAK1, SLC1A6, TMEM184B, TRPC3, MFSD2A, NETO2, OPN3, GPR63, RHPN2P1, DBNDD2, DYRK3, AK3, GARNL3, RORA, PLAT, PLK5,
BEAN1, NLRP10, CNTNAP5, GDPD2, TMEM41A, COX6B2, MAML3, ATP2B4, FGFR1, SEPTIN5, NADK2, DLG2, EFNB3, TLCD3B, AGT, NAB2, TMEM59L, COL2A1, SLC1A3, NPTN, MAPK4, CAMK4, PSD3, CD63, SH2D3C,
TCOF1, MADD, TMOD3, MAP3K12, OMD, MICAL2, DIPK2A, STRIP2, TBC1D25, CSRP1, RREB1, SLC7A11, CD38, ZWINT, PLEKHB1, GRK2, PHYHIP, GPRASP1, PCDH17, KCNJ3, GNA13, SHF, PPARD, KCNIP4, FZD2,
HACD2, ERC1, BMF, VGF, FAM13A, CARTPT, CEP126, MYO7A, SAMD8, TMEM132B, CEP104, GSN, MLXIP, HK2, FMOD, STMN2, FBXW7, EGLN3, SAMD5, SCRN1, TGFBR1, ADORA1, AAR2, RNF152, ARHGAP24,
B3GNT5, ELAVL2, MAP3K20, FUT2BP, UNC80, ALCAM, GABRA6, SYPL1, MACROH2A1, PCBP4, CD44, KIAA0513, RNF208, ERGIC1, ECM2, CBLN4, GRID2, NOTCH3, GRIA3, FMNL1, CXXC5, LHPP, DUSP10, PDE4DIP, RGS8,
HIVEP2, MICALL1, MIR124-1HG, SEMA3C, CXCL14, NAPA, SUCLG2, JAM3, CBLN3, GRIA4, CDC42EP1, DNER, CYB561, ITPKB, FRMD5, CDS1, EFHD2, SERPINE2, SLC16A12, AP1AR, KCNH1, LRP8, FAAH, MLC1, CACNA1H,
CPT1A, B4GALT5, PHGDH, SOAT1, BCL2L15, CDH13, ELOVL2, PIP5K1C, MGAT5B, MANEAL, RAB31, ANKS1B, CAPRIN1, PITPNM3, ELOVL6, SLC6A5, CEMIP, ELMO2, SMOX, MIGA2, PRKCG, PTGDS, SMPD4, SEPTIN3, MFSD12,
FOXK1, CACNB2, ABCA8, CALM3, FKBP1C, SLC16A6, PARP6, METRN, CACNG2, CCK, PIP4K2A, PCDHAC1, ZNF385C, ITPKA, CACNG7, TSPOAP1, USP6NL, LPL, ATOH7, CDK5R2, FAM114A2, ALX4, TYRO3, PRKCI, KIAA0930,
SHANK1, SLC31A2, LARGE1, FBXO2, WASHC2A, LMTK2, MSX1, LAPTM4A, NOMO3, DCAF12L2, APIP, MANBA, CSDC2, SNAP25, UBE2QL1, TTL, SMCO3, PDE7B, SHISA4, SHISA6, FAR2, SPNS2, NANS, ETV5, KCNAB1,
ARHGEF33, AP2B1, IPCEF1, RTN1, PPP1R1B, SLC2A4, ZMIZ2, MYRF, GPT2, STRN3, PPP3CA, EIF2AK3, SVIL, GPR158, RPH3A, SH3GLB2, DDC, INPP1, POSTN, PLEKHM2, PADI2, DPP10, GPRASP2, KCNC1, ACADL,
SLC41A2, ADCYAP1R1, SLC18A2, WNK2, DPY19L3, PTPRR, IRX2, RRAGD, COL16A1, CPNE2, SNRK, COL5A1, CAP2, APH1B, TMEM62, VSTM2B, AGFG2, ETNPPL, GNG13, AJAP1, RABL6, CLCN2, FLT3, USP28, CLSTN2,
ADRA1A, R3HDM2, FOXD1, PCDH9, INHBA, SYNRG, SLC29A3, DHDDS, TLNRD1, SREBF1, E2F4, SORCS1, TMEM117, TIAM1, NARF, NMNAT2, ARPC5L, GRM1, HTR1B, KCNMB4, BRINP1, SHC4, SMPX, CD82, PPFIA1,
TSPAN11, SYNDIG1, WNT3, CST3, KCNJ12, SYCP1, CCDC74B, SCHIP1, ADCY1, ST8SIA5, TMEM200C, MSANTD3-TMEFF1, ALDH1B1, ADCYAP1, LHX1, ZNF142, ADRA2A, ANKRD34A, TRIM37, MLPH, GDF11, FZD9, IGFBP5, SLC41A3, DYM,
SEZ6L, ARHGAP26, FAM78B, PIK3R1, BEND6, SCN1B, EBF3, SCD, SMAD3, RPS6KA3, EDIL3, PLCB3, FBXL16, HMCN1, NEDD4L, CNTN3, SLC2A13, ARMCX5-GPRASP2, IQSEC2, RICTOR, CAMK1D, WWC1, ARHGEF7, TRIM62, TNC,
RAB3D, DNAJC5, AATF, ZDHHC14, CA7, LIMD1, BSN, IL22, CALB1, CALM2, PPP1R17, CDC20, SMIM1, PCDHAC2, ARHGEF4, DYNC1LI2, ATL2, PPP1R3C, AJM1, LPGAT1, SPAG5, FAAP100, KCNJ9, RMDN3, SLC9A5,
ADAMTS15, ADAM11, PLCXD1, CACNA2D2, PXN, ITGB1BP1, PDGFD, KITLG, PDE1C, FBXL22, TMEM266, ALDH1L1, KCNK12, PRKAB2, TMEM200B, LGR6, SPOCK2, COCH, CLDN1, INSYN1, NCOA1, ARHGAP31, SLC13A3, CD9, LINGO4,
TMEM250, CHN2, RPS6KC1, KCNT1, CD47, LRRTM1, NOL4, RND2, TLE5, ADAMTS3, SLIT2, FRRS1L, ACSS3, VWA8, CORO1A, CTTNBP2, HEG1, CHST8, CYFIP2, IFNGR2, SUSD6, EEF1A1P5, CBX6, NKAIN1, PTPRD,
CTSZ, MEX3A, RHOBTB2, GLS, PAN3, IGSF10, NGFR, SORL1, PKIB, FSTL1, OLFM3, MRC1, FOXP4, CNP, ZCCHC24, LANCL1, ENAH, SPAG1, GNAI1, CDK20, NPTX1, CX3CR1, KCNMA1, SPTBN2, ZDBF2,
EFNA5, DYNC1LI1, GPD1, GRB14, GABBR1, CDC42EP4, MYOF, GABRG1, YTHDF1, SV2B, FBXO7, BTBD3, INPP5E, PTPRF, ABCD2, DEFB136, ANKRD50, TOLLIP, GRIN2D, DSEL, HSPA12A, FAM20A, HIPK3, RHOD, MAP6D1,
AGAP3, SGPP2, AP3S1, NDST3, ARHGAP32, HYDIN, GDPD1, LUZP1, LHFPL2, SMG7, ARHGAP42, PCP4, RTEL1, NSG1, FARP1, CD81, GPRIN1, KIRREL2, ABHD16A, TMEM132C, CFL1, ILDR2, SPIRE1, SLC9A3, PRRT3,
STK32A, KCNH3, GAS7, PPT2, FKBP1A, GAL3ST3, NWD2, ISOC1, PPM1J, ERC2, ZFYVE28, MAST3, NXPH4, EEF1A2, CD200, PRDX1, CYFIP1, MXRA7, TSPAN13, GPRC5C, ATP6AP1L, FBN1, KCNJ11, BZW2, POLR3K,
SLC4A1, TRNP1, TPM2, MTSS2, DCPH1, IPO5, ZNF385B, INPP4A, SRRM3, ZNF333, STK17B, ZMAT4, PRRT2, CDKN1C, FGFR3, PRMT8, PHTF2, LGALSL, SLC39A12, SCN4B, REEP2, FAM184B, RDH11, CAMK2B, LRP1B,
DUSP5, PLPPR2, CHRDL1, KCNQ4, RHOQ, SLC1A4, COL18A1, MPV17L2, SLC2A12, LMO2, NTNG2, EEF1A1, HRK, NINL, DSP, MAPK8IP2, CADM3, ID2, KALRN, TNFAIP6, TRIM9, GPR37L1, TMEM38A, CALB2, EVI2A,
TRIM16L, CAMTA2, NKAIN2, MTCL1, SEPTIN4, TWSG1, BICC1, CAPN2, LRCH1, GAB1, MCTP1, GABRA1, SEMA7A, BRSK2, SESTD1, KCNIP1, TLR2, FAM117A, SHANK3, PAXBP1, UNC13A, PLA2G7, CSPG4, FGF7, CDC42BPA,
EPB41L2, KIF3C, STXBP5L, DOT1L, DENND11, KCNIP3, INPP5A, PID1, CACNB4, TRIB1, NDRG1, WDR6, EML1, TRIO, FBLN7, GRB10, SBK1, NTF3, STAC, RTKN, ATP1A2, FUT2, ESPN, CRTC1, DGKZ,
POU3F3, SOWAHB, PPFIA4, ADAM23, ST18, TH, SLC25A29, TTC21A, OSBP2, ERG28, ALS2, CASQ2, CLIP3, SYBU, PYGB, MFHAS1, PLCH2, TPRKB, BCAS1, DPYSL3, PAPPA, HOMER3, POLR2A, TMEM132A, ACAN,
EEF2K, ST3GAL3, PAM, ANGPT1, PGM1, TRAPPC5, PPARGC1A, GABRQ, ABLIM2, UNC13C, KIAA1549, ZFYVE9, ITPR2, GNAQ, WIZ, TLE2, ADAMTS5, COL1A1, SRGAP1, EOMES, TENM1, NTRK2, SEPTIN11, CACNA1E, PAQR7,
STK32C, MYH10, SMARCA4, RASGEF1B, KCND2, PCDHB6, EPB41L1, PSD2, ABLIM1, PSMD8, SLITRK4, TMEM25, LRRN2, TMEM64, CPNE9, TMBIM1, ST6GALNAC6, CREB5, BDNF, CAMSAP3, CYP7B1, RYR1, MARCKS, CDH19, RGS7BP,
ACSF2, SNX13, FNBP1L, CACNG5, MDFI, DGKD, DNAH3, THAP12, VPS26B, NPTXR, S1PR2, CD164, TRAFD1, ADAMTS20, GCHFR, PTPRT, BMP8A, CD28, TMEM63C, C3AR1, NPR3, HADH, DNAH9, PRODH, CA8,
ALAD, PLPPR5, STXBP3, CYTH3, CRKL, AMPD2, FNDC5, USPL1, TMEFF1, F2R, PLCD3, TRIOBP, CCM2, CPM, GRIN1, SENP2, LURAP1, ARAP2, POGK, AIFM3, PDLIM2, PTCHD4, MAP4K2, PRRT1, TDRKH,
BACH2, ICMT, ELOVL7, NT5DC2, PTER, GPM6B, UBASH3B, TF, PM20D1, ATP2B3, CABP2, CPE, KCNC2, SV2C, SH3GL2, SULF2, PCP2, HAPLN4, PREX2, TIMP4, RAB15, PLCB4, PAQR8, CLVS1, GLUL,
IQCJ-SCHIP1, ECRG4, MAGI3, BTBD10, LIX1, RSPO3, PDLIM1, ITIH5, EVA1A, PAQR9, GALNT13, NTM, HEXB, CNTFR, ATP2A2, CSF1R, GLRA1, VCL, CHGB, SPTB, RGL3, ASTN2, FGF9, DGCR2, DIO2,
CDH6, OLIG2, ARAP1, ENPP4, ATP2A3, STK10, DYSF, SLC7A5, EPB41L4B, PTGR2, LIMK1, YIF1B, MAPRE3, TINF2, PLPP6, S1PR5, CARMIL2, EPS8L2, PMEPA1, LAMC2, SPP1, CREG1, SLC7A2, AGFG1, DGKH,
SPEG, PDE5A, ATG9A, FAM107B, TMEM130, STEAP2, PKP3, MN1, SYT9, ANKRD33B, AKT3, LPCAT4, TRIM44, ALDH6A1, PIP4K2C, CPEB1, TTYH1, DIRAS2, BHLHE41, KCNA6, GFAP, ALS2CL, MINAR2, BAIAP2, UST,
GRAMD1B, GSAP, PCDH10, CHRNB2, ID3, NNAT, ZNF136, DAGLA, SLC6A17, ITGB8, NEFL, CCDC74A, CDK2AP2, BCAR1, TSPAN5, INPP5D, FAM131A, ECE1, LDOC1, RASL11B, RAB40C, MAPK11, FOXK2, DBT, SUSD4,
TFG, PACSIN1, PRDX6, SLC6A20, SNTA1, THY1, WSCD2, NEO1, RIN2, ERP29, PLEKHD1, HEATR5A, ACVR1C, SELENOS, CLDND1, SDC4, GRIN2C, DGKK, ZDHHC20, DUSP16, PGRMC1, SFT2D2, SLC13A4, THBS2, LGR5,
FAM163B, ACSL5, SLIT1, SLA, INF2, TRAF1, KCNG4, FBRSL1, PRKCZ, LMO7, MINK1, IFITM10, FXYD1, PCSK6, NRK, OLIG1, ENDOD1, INA, ZYX, DTX4, TMEM35A, KIAA1217, EXPH5, MOBP, VSTM2L,
MYLIP, RYR2, RBFOX1, CLIC4, ELAVL3, NT5M, LAG3, MUS81, ABHD4, ZNF346, HSPA14, RNF145, GRIA1, LAMB2, EGR1, ATP11A, ABHD6, IGLON5, DRG2, ANK1, NRARP, GLIS3, ZMAT3, ASPH, SCN2A,
ATP8B2, CDH18, SLC6A6, CADPS2, PANX1, CAMSAP2, PLP1, CCDC28B, CPSF4L, DGKG, CLIC1, PRRX1, RBMS3, MPZL3, RORC, CTSD, ZSWIM5, ZBTB46, MTUS1, KHDRBS3, SEPTIN7, RASA3, CAMSAP1, BOC, PARP1,
TENM3, GABBR2, RFLNB, DENND4B, BBC3, DBNDD1, MMD2, TENM2, SULF1, ALPK2, ERBB4, ACAA2, CADM1, FADS6, IQGAP2, TTLL5, PTPN4, TIMP2, SRL, GPAM, KIF26B, CNTN6, FOXJ1, PALM2AKAP2, AK7,
SLC22A17, ALDH2, SCUBE3, NOG, MINDY1, MYO10, CYSTM1, ARHGEF37, DCAF12L1, RAPGEF3, REEP5, TUBA8, GLI1, JUN, TECR, TAL1, ETV4, PLIN3, SPTSSB, TRABD2B, B3GALNT2, CIC, ST3GAL2, ZDHHC5, GRID1,
HES3, ETV1, KCNN2, CACNG4, SKOR2, OGN, TMEM179, NEUROD2, PHLDB2, RIMS2, YWHAH, FAM169A, ACSL3, RBFOX3, ZFPM1, CARHSP1, OLFM1, FIBIN, SRGAP2, MARCHF8, PITPNM1, PTPRM, ITPR1, LAMP2, DOLPP1,
TTC9B, EHD3, PLEKHO1, SYT12, SIPA1L1, MPP3, CORIN, SLC25A23, EBF2, PPP3CB, JUND, MBP, TUBB2A, SEMA3B, B3GALT5, ADCY8, DPP8, KCNK3, BMPR1B, GAS1, STAP2, SELENOW, FAM222A, SLC24A4, BCL11A,
GALR1, MAL, SCN2B, RAB11FIP4, AEBP1, MPEG1, PIGS, ALDOC, CEP72, DTX1

Study: GSE122099
